Set: CRCGN016_MCF10A.WT.HP_24H:C16
Species: Homo sapiens
Database: Harmonizome dataset Carcinogenome Chemical Perturbation Carcinogenicity Signatures
Description: 2,4-diaminotoluene 98.95 um perturbation at 24 h in MCF10A.WT.HP (Carcinogenome)
Set type: small molecule perturbation
Association: gene-small molecule perturbation associations by differential expression of gene following small molecule perturbation
Measurement: gene expression by L1000 assay

Increased expression (8):
SPAG4, IL1B, RTN2, RAB31, TIMM22, TIPARP, ARAP3, CDPF1

Decreased expression (11):
PCCB, CDC45, PPIC, GDF15, TLCD3A, DNAJA3, TARBP1, PFN1, PCNA, ATF5, COPS7A
